Organism: Homo sapiens
Source: Harmonizome dataset CM4AI KOLF21J CRISPRi Gene Perturbation Atlas
Set type: gene perturbation
Association: gene-gene perturbation associations by differential expression of gene A following perturbation of gene B
Measurement: gene expression by RNA-seq

Increased expression (227):
CFI, CARD18, FBXO39, SERPINA10, AMPD1, REN, LRIT3, LRRC15, CFAP45, MDGA1, S100B, PARD3, MAB21L3, PRB2, AIPL1, CBY3, CIMAP1D, SULT6B1, GLYATL1B, FNDC11, ODAPH, PCDHGA5, P2RX7, DYTN, MILR1,
NRN1, SIX6, RAX, PLEKHG7, UGT1A1, CD163, LRRD1, TMEM176A, SLC5A1, PPBP, PRICKLE4, UPK3A, SSTR1, OTUD6A, CYP4F12, ADAMTSL5, SFTPB, LRRC10B, TMEM217, PARP16, OCM2, CX3CR1, COPZ2, ANKRD34A, GYPB,
OR2B6, UMOD, NRAP, TMEM191B, SKOR2, KCNJ9, PAX3, CEP295NL, GRIA2, ASPA, S100A7, TAS2R4, CIROZ, LTB4R2, SPRR2F, FMO3, C9orf43, C20orf202, TMEM190, GAPT, LOC124906892, MROH5, PARVA, ERVW-1, LITAFD,
CPNE8-AS1, KIF1C-AS1, FAM246C, ELOA2, CCDC187, SQOR, H2BC1, EIF2S3B, TUBA4B, CSF2, GDF10, SLC22A25, GOLGA6L4, AXDND1, VSX2, NXPE2, OAS1, RLBP1, FAM153A, C1QTNF8, INSRR, IL16, ASIC3, PNPLA1, GPR132,
SAMD15, BARX2, SBSN, ATP2B3, ARMS2, HBA2, WNT8A, TAS2R50, DNAJC22, MAGED4B, B4GALNT2, FITM1, DLX3, MMP3, IGLL1, ZNF534, CTAGE4, SH2D1B, RERGL, CD84, DMRTC1, FOXP3, FCAR, ALLC, HK3,
CHRNA3, S100Z, EFCAB3, SLC7A9, KCNK3, LLGL2, NPFFR1, CGB7, PCDHGA2, MPC1L, PMP2, NGFR, CMTM5, TEKT2, INF2, SERPIND1, HSF4, TTC36, QRFP, IRX4, CPN2, OPALIN, FXYD2, DSPP, TWIST1,
NMUR1, MPP4, SPACA5, NPY2R, TEX26, JCHAIN, TRIML1, UPK1B, HEPHL1, ICAM4, NPC1L1, SLX1A, SLX1B, CYP2D6, ZPLD1, ALDH3A1, GPRC5D, IGIP, DAOA, EXD1, SERPINB2, C5orf46, IL17B, CEACAM21, RAB7B,
SLC30A5, MRPL23, KCNJ13, FAM186B, SYCE3, GALNT18, LRGUK, G0S2, NAPG, MPL, ADGRE2, SPDYA, MCF2L, ASGR2, NR1H4, NME6, ALDH1L1, PIGM, COL27A1, PADI4, ZFYVE28, RIMKLA, RCOR1, H2BC14, PIANP,
MEAF6, TFB1M, EYS, SLC7A2, CSTF2, MED13L, SEC14L2, CRMP1, TRMT13, LRRC37B, KLC3, CAPRIN1, CCDC107, RALGAPA2, LSS, NEIL1, AUP1, HELQ, KNL1, ORC2, MFAP3, PANK3, H3C2, PBX4, GULP1,
RASGRP3, APBA3

Decreased expression (100):
BANK1, ZBBX, WFIKKN1, ITLN2, PABPC1L2A, ELAVL3, RNF149, ZNF20, ASCC1, MAP4K4, IFIT5, WSCD2, FES, PPP1R35, KRTCAP2, ZNF334, GIPC1, MOGAT1, RAB8B, SLC25A16, MCOLN3, NAGPA, PRSS21, POTEJ, CD37,
ARGFX, PRSS36, GREM1, SDSL, ADAM20, FOXJ1, RGPD3, CFAP144, RHCG, CFAP52, ACAN, CYS1, C20orf204, PRM1, SERPINB8, EBF3, LAMB3, C1orf87, FGR, CYP2A13, ETV3L, SIAH3, TCL1A, ZNF469, TCIRG1,
SLC5A10, TAF5, FAM149A, CDK6, VPS26B, PLA2G3, CARHSP1, MPC1, HYLS1, GATM, GRIK3, P2RY11, PROKR1, TMEM196, ALKAL1, FYB2, OLFM3, KIF11, SPSB1, HSD17B11, ZNF473, CXXC1, GRIP2, GALK1, CD302,
NPIPA5, RAB20, LY75, DECR1, WRAP73, MRPL51, MTHFD2, RGN, KLF7, TNN, RNF43, IQCJ, DEGS2, XKR8, TFDP2, NME1, TBC1D22B, EPSTI1, CCDC25, RPL10, LAMP1, FKBP2, NFS1, CENPF, TMEFF2

Set: PAX8
paired box 8. This gene encodes a member of the paired box (PAX) family of transcription factors. Members of this gene family typically encode proteins that contain a paired box domain, an octapeptide, and a paired-type homeodomain. This nuclear protein is involved in thyroid follicular cell development and expression of thyroid-specific genes. Mutations in this gene have been associated with thyroid dysgenesis, thyroid follicular carcinomas and atypical follicular thyroid adenomas. Alternatively spliced transcript variants encoding different isoforms have been described. [provided by RefSeq, Mar 2010] (NCBI Entrez Gene Database, 7849)
